# TBK1 knockdown 96h PC3

Organism: Homo sapiens
Source: Enrichr library L1000 Kinase and GPCR Perturbations
Set type: genes differentially expressed after knockdown, knockout, mutation or overexpression of the named gene
Resource: https://clue.io/

Up-regulated or higher (300):
ANKRD36BP2, RNF40, PRICKLE3, SCNN1G, MUC3A, CPLX2, ZMIZ2, OR7E19P, PSMD7, NECTIN1, USP49, MIP, WASHC5, SLC6A2, ADARB2, NCOA3, IGHV5-78, GTPBP10, MTSS2, MED4, SLC38A7, THTPA, ACTG1, TSR3, FLJ11292,
HOXD9, TAPBP, HKDC1, ZPR1P1, EXD3, MAG, ATP8B3, RPL13A, HOXD12, HUNK, HSPB2, RPL12, EPB41L5, CAMKV, STAMBPL1, ETV3, TAOK2, ARSD, PMM2, RAG2, SPACA1, RPS20, ADRA1A, RPL29, CNOT4,
DMRT1, PCDH11X, NAG18, THSD4, IRF2BP1, HRH4, TEX15, SLC52A1, DCAF4, FAM182B, FLJ13224, SEC14L4, DOCK9, SEMG2, POU4F3, LPAR4, SPIN2A, SGCD, GPR32, STK38, NPY6RP, LARGE1, VSX1, ZNF41, RPL31,
ONECUT2, TAS2R9, SPTBN5, PLEKHM1, DELEC1, CYSLTR1, FAM13C, RBM26, SLC26A1, ADAMTS20, SUPT7L, TBX1, ZNF157, SEMA3E, KIR3DL1, PPIAL4A, GRIA4, SNTB2, SLITRK3, GRN, CLCN7, CRYBB2, PAPOLB, WRNIP1, PPP4R4,
NIPAL3, LATS1, AMELY, ST3GAL1, MYH15, TIAM1, TPT1, NR2C1, PPIA, EZH1, RRAGB, PITX3, RPL23AP53, HLA-DMA, RPL22, POFUT2, ADAMTS6, KIF1C, LOC79999, HCRTR2, RAI1, CFAP68, RAB9BP1, SEC14L3, IL17B,
MFAP3L, SRCAP, PDX1, DGCR6L, FAM215A, SPP1, OR2B2, ZNF155, LZTS1, GLG1, KCNV2, ANKLE2, KCNK7, AP5Z1, PPY2P, TBX10, BAZ2A, FETUB, AGBL3, TGFB3, LMBR1L, ZSCAN18, GRIP1, VAC14, IL23A,
LOC145678, GAB1, MAP1A, GRM7, ZFP69B, DCAF13, AP4E1, PABPC1, IMPG1, MAP2K7, H1-1, SPATA31C2, SLC48A1, VENTXP1, HES2, SOX14, MASP1, IBA57, OR10H2, GNAT1, MYO3A, IFNA2, TRBV10-2, BEST1, DKFZP434C153,
RPS2P45, SPATA31F2P, SPTBN1, ATAT1, CYP2U1, ZNF3, LOC100130331, CCDC57, OR2F2, TCL6, SLC5A4, OR1F2P, MTMR7, SNTG2, PDGFB, NUDT7, HGC6.3, KEAP1, ZNF8, TPT1P8, WWP2, CABP5, ENTPD2, TM9SF3, PPARD,
PAPPA2, CACNB1, ZNF613, PBOV1, OPRM1, EXOSC1, APOBEC3F, KCNC2, ALPG, MYEF2, DNM2, GRAP, RAD21L1, MLL4, NPY2R, SAFB2, VAX2, RARB, LINC02249, GRIN2B, MCF2, MC1R, MKRN3, AFF1, TAS2R14,
PURG, RFX3, RBM5, EPB41L4A, HTR7P1, PYGO1, BCL9, SMUG1, ABCD2, KRT84, AMELX, ADGRV1, TRPC3, ARHGEF12, MAGEB3, KNOP1, KCNA4, HTR7, TIGD6, GUCY1A2, ADAM18, TLX1, AMOT, PSG2, KCNJ9,
TRIM62, DLX6, CCIN, LOC100130741, WSCD2, UBXN1, TUBA1B, MMP16, C5AR2, ZSCAN32, ELOA2, RPS5, KCNJ13, TUBB7P, OR2J2, RPL7, FZD9, HLA-DRB4, CHRNA10, GPR75, C13ORF41, MCF2L2, S100G, SZT2, CDH20,
TRGV5, TNR, GPR12, KIF25-AS1, VHL, RPL8, LRIT1, INSL6, APC2, WFDC8, ATP1B4, RS1, IL36R, SP4, SMARCD1, OR7A17, BCL7A, ZNF780B, TRPM1, SPICE1, RPS28, ZXDB, PHF14, CIAO3, HLA-DOA

Down-regulated or lower (300):
A4GNT, AAK1, ABCC8, ABCF2, ACOT11, ACSM1, ADAM30, ADAM5, ADAMTSL2, ADCY6, ADCYAP1, ADPRH, AGFG2, AGRP, ALKBH4, ANKMY1, ANKRD34C, AOAH, APBB3, ARSB, ASCL3, ATG10, ATP2B3, ATP5F1B, ATXN8OS,
AVP, BEST2, BMP8A, BNIP1, BRSK2, BTG4, BUB1, C2CD5, CAPN11, CASP5, CATSPERG, CCDC87, CCKAR, CCL1, CCR4, CD300A, CD300C, CD33, CD40LG, CDC23, CDC25C, CDK3, CDKN2D, CFAP70, CFAP74,
CHD5, CHRNA6, CHRNB3, CLCN2, CLCNKB, CLN6, COL19A1, COQ3, CPT2, CRTC1, CST8, CUL3, CXCR3, CYRIB, DCLRE1A, DCLRE1B, DDO, DGKQ, DHPS, DHRS7, DLD, DNAI1, DOC2A, DOP1B, DOT1L,
DRC11, DRD5, DRG2, DSTYK, DTYMK, DUS2, DUS4L, DYM, DYNLT3, EFCAB11, EFNB3, EIF1B, ELAC1, EMX1, ETF1, F12, F2RL3, FAABTP, FBXW10B, FGF6, FLJ21369, FRMD8, FUBP1, GAD2, GAPDH,
GART, GATB, GDNF, GIPR, GLI2, GML, GNPDA1, GNRHR, GPATCH4, GPR4, GPRIN2, GPT, GRIN1, GRIP2, H2AP, H2BC13, H3-4, H3C1, H4C13, H4C4, H4C6, HARS1, HCN4, HCRT, HDAC3,
HDAC6, HECW1, HFE, HIBCH, HINT1, HMGB1, HNRNPA2B1, HNRNPA3P1, HOXC5, HRH3, HS6ST1, IARS2, ID2B, IFNA4, IFNA5, IFNW1, IFT25, IFT56, IL21, IL22, INCENP, IQSEC2, IRGC, KCNAB3, KCNJ1,
KDM4D, KIR2DL4, KPLCE, KRT83, KRT85, KRTAP1-3, KRTAP4-7, KYAT1, LARP7, LENEP, LFNG, LIG3, LILRA1, LILRA6, LIM2, LINC00574, LINC00588, LOC100134713, LOC51145, LY6G6E, MADCAM1, MAGIX, MAPK11, MAPK8IP2, MBOAT7,
MCM3AP, MED9, METTL5, MGAT5, MLH3, MRM1, MSH3, MST1L, MTFR1, MTMR10, MTOR, NAAA, NDUFA2, NDUFS4, NEU3, NF1, NHERF4, NME6, NOP16, NPHP1, NPHS2, NR5A2, NT5M, OAZ3, OR10H3,
OR1D2, OR2C1, OR2S2, OR6A2, OR7C1, OR7E24, OSGEPL1, P2RY4, PAX7, PCDHA6, PCDHB1, PCDHGB5, PCNX2, PDE1B, PLK4, PMCH, PMCHL1, POLDIP3, POU6F1, PPBPP2, PPP1R37, PPP5C, PPP6R2, PREX2, PRKAA2,
PRKN, PRLH, PRPF31, PSPN, PTBP1, PTCH2, PTGIR, PYY, QPCTL, QSER1, RAB40AL, RAN, RFC1, RGS6, RGSL1, RNF122, RNF14, ROCK2, RPL23, RPL3, RPS14, RPS6, RUNX2, RXFP3, SCGB1D1,
SCLY, SCNN1D, SHH, SIGLEC5, SIGLEC7, SIRT4, SKP1, SLC19A1, SLC49A3, SLC4A5, SLC5A6, SLC66A3, SLC9A3, SMAD9, SNW1, SOCS7, SOX30, SPOUT1, SPTBN4, SYNGR4, TAS2R13, TBX2, TEX13B, THAP9, THG1L,
TLR8, TMEM53, TMLHE, TOM1L2, TOP3A, TPH1, TRD, TSNAXIP1, TTC22, TUBGCP2, TUBGCP5, UBE2D2, UMPS, USP27X, VENTX, VIPR2, WARS2, WNT3, YIF1B, ZCCHC4, ZIC4, ZMYM3, ZNF174, ZNF79, ZSWIM1
